# labetalol-3167

Organism: Homo sapiens
Source: Harmonizome dataset CMAP Signatures of Differentially Expressed Genes for Small Molecules
Set type: small molecule perturbation
Association: gene-small molecule associations by differential expression of gene following small molecule perturbation
Measurement: gene expression by microarray

Increased expression (100):
- ACAP1 (ArfGAP with coiled-coil, ankyrin repeat and PH domains 1)
- ADAMTS20 (ADAM metallopeptidase with thrombospondin type 1 motif 20)
- ADAMTS9 (ADAM metallopeptidase with thrombospondin type 1 motif 9)
- ADGRG1 (adhesion G protein-coupled receptor G1)
- ADTRP (androgen dependent TFPI regulating protein)
- APLP1 (amyloid beta precursor like protein 1)
- ARC (activity regulated cytoskeleton associated protein)
- ARHGAP33 (Rho GTPase activating protein 33)
- ARHGAP44 (Rho GTPase activating protein 44)
- ARHGDIG (Rho GDP dissociation inhibitor gamma)
- ARHGEF38 (Rho guanine nucleotide exchange factor 38)
- BEST1 (bestrophin 1)
- BICDL1 (BICD family like cargo adaptor 1)
- BLVRA (biliverdin reductase A)
- BTF3P11 (basic transcription factor 3 pseudogene 11)
- C3orf18 (chromosome 3 open reading frame 18)
- C5AR2 (complement C5a receptor 2)
- CALML5 (calmodulin like 5)
- CAMK1D (calcium/calmodulin dependent protein kinase ID)
- CCDC134 (coiled-coil domain containing 134)
- CCDC30 (coiled-coil domain containing 30)
- CD6 (CD6 molecule)
- CDH2 (cadherin 2)
- CEP164 (centrosomal protein 164)
- CFLAR (CASP8 and FADD like apoptosis regulator)
- CILP (cartilage intermediate layer protein)
- CPA2 (carboxypeptidase A2)
- CTAG2 (cancer/testis antigen 2)
- CYP17A1 (cytochrome P450 family 17 subfamily A member 1)
- CYP26B1 (cytochrome P450 family 26 subfamily B member 1)
- CYP4F8 (cytochrome P450 family 4 subfamily F member 8)
- DHX34 (DExH-box helicase 34)
- DRD5 (dopamine receptor D5)
- ERC2-IT1 (ERC2 intronic transcript 1)
- FBXL7 (F-box and leucine rich repeat protein 7)
- FH (fumarate hydratase)
- FOSL2 (FOS like 2, AP-1 transcription factor subunit)
- FOXL2 (forkhead box L2)
- FUT6 (fucosyltransferase 6)
- FUT7 (fucosyltransferase 7)
- GABRG3 (gamma-aminobutyric acid type A receptor subunit gamma3)
- GPR85 (G protein-coupled receptor 85)
- GRIK1 (glutamate ionotropic receptor kainate type subunit 1)
- GRM1 (glutamate metabotropic receptor 1)
- HAB1
- HECW1 (HECT, C2 and WW domain containing E3 ubiquitin protein ligase 1)
- HEG1 (heart development protein with EGF like domains 1)
- HOXB2 (homeobox B2)
- HSPA6 (heat shock protein family A (Hsp70) member 6)
- IL5RA (interleukin 5 receptor subunit alpha)
- JRK (Jrk helix-turn-helix protein)
- KCNJ5 (potassium inwardly rectifying channel subfamily J member 5)
- KMT5A (lysine methyltransferase 5A)
- LGR5 (leucine rich repeat containing G protein-coupled receptor 5)
- LIMCH1 (LIM and calponin homology domains 1)
- MAPK14 (mitogen-activated protein kinase 14)
- MBNL2 (muscleblind like splicing regulator 2)
- MEAK7 (MTOR associated protein MEAK7)
- MEGF6 (multiple EGF like domains 6)
- MMP3 (matrix metallopeptidase 3)
- N4BP3 (NEDD4 binding protein 3)
- NEURL1 (neuralized E3 ubiquitin protein ligase 1)
- NT5DC3 (5'-nucleotidase domain containing 3)
- OR10C1 (olfactory receptor family 10 subfamily C member 1)
- OR12D3 (olfactory receptor family 12 subfamily D member 3)
- OSMR (oncostatin M receptor)
- PADI4 (peptidyl arginine deiminase 4)
- PCDHA2 (protocadherin alpha 2)
- PCSK5 (proprotein convertase subtilisin/kexin type 5)
- PDE6B (phosphodiesterase 6B)
- PER2 (period circadian regulator 2)
- PPP4R4 (protein phosphatase 4 regulatory subunit 4)
- PTPN1 (protein tyrosine phosphatase non-receptor type 1)
- PVR (PVR cell adhesion molecule)
- RGCC (regulator of cell cycle)
- RHPN1-AS1 (RHPN1 antisense RNA 1)
- RPL35A (ribosomal protein L35a)
- RUNX1 (RUNX family transcription factor 1)
- S1PR4 (sphingosine-1-phosphate receptor 4)
- SCG2 (secretogranin II)
- SLC19A1 (solute carrier family 19 member 1)
- SLC2A3 (solute carrier family 2 member 3)
- SPAG8 (sperm associated antigen 8)
- SPTLC2 (serine palmitoyltransferase long chain base subunit 2)
- SSPN (sarcospan)
- STAT6 (signal transducer and activator of transcription 6)
- STS (steroid sulfatase)
- TAGLN3 (transgelin 3)
- TDRD12 (tudor domain containing 12)
- TEP1 (telomerase associated protein 1)
- TMEM45A (transmembrane protein 45A)
- TNFRSF11B (TNF receptor superfamily member 11b)
- TPMT (thiopurine S-methyltransferase)
- TRD (T cell receptor delta locus)
- TUBA4B (tubulin alpha 4b)
- UBE2I (ubiquitin conjugating enzyme E2 I)
- VCAN (versican)
- WDFY3 (WD repeat and FYVE domain containing 3)
- YPEL1 (yippee like 1)
- ZXDB (zinc finger X-linked duplicated B)

Decreased expression (100):
NT5C, IFI35, SLC17A5, SEMA4A, DYRK3, CD82, HYAL2, EMID1, SRGN, HNRNPA3P1, SAV1, SDC3, ARHGDIB, CD53, ASAP1-IT1, SLC12A9, RBL1, NFKBIB, CEP131, BAG4, ADCY6, MUC3A, L2HGDH, A4GALT, USP5,
ITGA10, SLC2A8, OLFML3, ZNF586, CYP1A1, MRM1, BTBD2, POLL, LNPEP, ZNF34, PNPLA6, THNSL1, RNF25, ADGRG2, PRMT7, OTUB2, CRYBG3, PEX26, OPA3, ALOX5AP, MED22, ZNF227, KLK5, CEP85, KDM5C,
ADCY7, HIRA, NDRG1, PLEKHB1, ALS2CL, TRMT9B, LAMB2, LDHB, CCDC69, PRELID3A, MUM1, LYZ, PARP12, C14orf132, OTUD3, USP27X, CHST8, ITGA3, CLSPN, SYCP2, DMTN, GRTP1, WDR91, KCNS1, NDE1,
SLC9A1, IDI2-AS1, KLHL21, PLEKHO2, DEAF1, KYAT1, USP19, STAG3L4, CWC25, CRY2, ENTREP1, APBB3, MXD3, PITX2, DDX31, SOCS7, RASAL1, ANP32A-IT1, MRNIP, TUBA3C, CAMKV, KIF13A, H2BC4, MPO, TAOK1
